Organism: Homo sapiens
Source: ChEA3 benchmark signatures
Content: genes that go up after a single transcription factor is knocked out, knocked down or overexpressed (GEO study)

Genes (269):
ABCG1 ACAA2 ACO2 ACTN1 ACTR3 ADAM19 ADCY7 AGFG1 AHCY AHCYL1 AHNAK AKR1A1 ALDOA ANXA11 AP3B1 AP3S1 APOE ARFGAP2 ARPC2 ATP5F1A ATP5F1C ATP5PF ATP6V1G1 B2M BACH1
BRK1 BZW2 C1QC CCL8 CCNB2 CCT5 CCT8 CD164 CD24 CD47 CD53 CD96 CDAN1 CDCA7 CDK2AP1 CDK4 CHCHD3 CHD4 CNBP COG6 COX7C CPT1A CTNNB1 CTPS1 CTSS
CYC1 DAP DAZAP2 DCAF12 DDB1 DDIT4 DDX5 DEK DIP2B DLD DNAAF10 DPF2 DSCAML1 DTX1 EIF3C EIF3L EIF4A2 ENG ERH FASN FBP1 FCF1 FKBP5 FKBP8 FYN
G3BP1 GAPDH GAS5 GLRX3 GLTP GNG5 GPC1 GPN3 GSTP1 GZMA H1-0 H2AC6 H2AZ1 HDAC2 HDGF HDLBP HES1 HIF1A HINT1 HK1 HMGN1 HNRNPA2B1 HNRNPD HNRNPDL HNRNPR
HSD17B11 HSP90AA1 HSP90AB1 HSPA5 HSPA9 HSPD1 ID2 IGKC ILF3 IMPDH2 INPP4A INPPL1 ISOC1 ITGB1 ITM2B ITM2C ITPR2 KDELR1 KIF22 KMT2A LAPTM4A LAPTM4B LARP1 LDHA LEF1
LGALS3BP LMO4 LRWD1 LTA4H MACF1 MAF1 MAN2C1 MARCKSL1 MAT2A MBNL1 MBTPS1 MED1 MFHAS1 MIA2 MRPL52 MTMR9 NACA NAV2 NDUFB5 NDUFV1 NHP2 NISCH NOMO1 NOTCH1 NPM1
NT5DC2 NUTF2 PABPC1 PABPC4 PABPN1 PCBP1 PCBP2 PCDHA12 PCID2 PDCD4 PHLDA1 PIGQ PKM PLAC8 PLEKHB2 PLK3 PNPLA2 PPP1R14B PPP1R21 PPP2R5A PRMT1 PRPF8 PSAT1 PSMA3 PSMC6
PSMD3 PSMD6 PTCRA PTMA PYCR2 RAC1 RACK1 RAD21 RBBP7 RBM3 RGS10 RNF10 RPL10 RPL10A RPL21 RPL22L1 RPL23A RPL27A RPL37 RPL37A RPL5 RPL7 RPL7A RPLP0 RPS10
RPS15A RPS17 RPS19 RPS24 RPS26 RPS27A RPS3 RPS4X RPS6 RSPH1 RSU1 RXRB S100A14 S100A8 SAA3P SF3B2 SF3B6 SH3BP1 SLC1A5 SLC25A4 SLC29A1 SLC6A9 SLC7A5 SMC4 SNHG1
SNRPE SNU13 SNX6 SPATS2 SPTSSA SRSF11 SRSF6 STOM SUMO3 SVIL TAB2 TAF1D TAGLN2 TCF12 TCIRG1 TIAL1 TMEM176A TMEM176B TMSB10 TNNT1 TNRC6A TPI1 TPT1 TRAF4 TRBV1
TRGV2 TRIM28 TSPAN32 TSPAN9 TUBG1 U2AF2 UBAP2 UBE2L3 UBE2R2 UNC119B UQCRC2 USF2 VARS1 VMP1 WLS XRCC6 YWHAQ ZBTB45 ZFP36L2

Experiment: IKZF1 MUT HUMAN GSE2501 CREEDSID GENE 2259 UP
